# CRCGN015_HEPG2_48H:F09

Organism: Homo sapiens
Source: Harmonizome dataset Carcinogenome Chemical Perturbation Carcinogenicity Signatures
Set type: small molecule perturbation
Association: gene-small molecule perturbation associations by differential expression of gene following small molecule perturbation
Measurement: gene expression by L1000 assay

hexachlorocyclopentadiene 11.27 um perturbation at 48 h in HEPG2 (Carcinogenome)

Increased expression (2):
- NUDT9 (nudix hydrolase 9)
- EPHB2 (EPH receptor B2)

Decreased expression (2):
GTPBP8, MT1X
